Organism: Homo sapiens
Source: Enrichr library LINCS L1000 Chem Pert
Set type: genes differentially expressed after treatment with a drug or compound
Resource: https://clue.io/

Up-regulated or higher (78):
ABCA5 ABCA6 AHCYL2 AKR1C3 ALDOB ANKRA2 APLNR APLP1 APOE ARHGAP28 ARL4C ATP6V1D AURKA BABAM2 BHMT2 C11orf71 C1QA C1QB CA12 CA5BP1 CACNA1D CASQ2 CBFA2T2 CCDC144A CCDC59
CCL18 CCT8 CDC14B CDKN2A CEP85 CHMP6 COL18A1 DAG1 DCLK1 DNAH3 DNAJB1 DYNC1LI1 ELAVL4 EPHA3 EPS8L1 EXOG FOXN3 GADD45A GDF10 GHR GLI2 GLIPR1 GNAQ GOLGA1 GRTP1
HAVCR1 IMPG1 ITGB4 KAT8 KIR3DL1 LEPR MAP3K4 MELK MTERF3 NFIB NOTCH1 NPY NUBP2 P4HTM PLS1 PPIL2 PRCP PTPRC RASA1 RIPOR1 SPAG7 STUM TAF7L TCF12 TJP1
TLL2 ZNF451 ZNF586

Down-regulated or lower (74):
- AASDHPPT (aminoadipate-semialdehyde dehydrogenase-phosphopantetheinyl transferase)
- ACSBG1 (acyl-CoA synthetase bubblegum family member 1)
- ACSL5 (acyl-CoA synthetase long chain family member 5)
- ACTR5 (actin related protein 5)
- AGK (acylglycerol kinase)
- AKT1 (AKT serine/threonine kinase 1)
- ALDH4A1 (aldehyde dehydrogenase 4 family member A1)
- ANK2 (ankyrin 2)
- ARAP2 (ArfGAP with RhoGAP domain, ankyrin repeat and PH domain 2)
- ARHGAP25 (Rho GTPase activating protein 25)
- ARID4B (AT-rich interaction domain 4B)
- ARL3 (ARF like GTPase 3)
- ASGR1 (asialoglycoprotein receptor 1)
- ATP2C1 (ATPase secretory pathway Ca2+ transporting 1)
- ATP6V0C (ATPase H+ transporting V0 subunit c)
- ATP9A (ATPase phospholipid transporting 9A)
- AURKA (aurora kinase A)
- BAZ2A (bromodomain adjacent to zinc finger domain 2A)
- BIN1 (bridging integrator 1)
- CADM4 (cell adhesion molecule 4)
- CAMK2B (calcium/calmodulin dependent protein kinase II beta)
- CAPNS1 (calpain small subunit 1)
- CASP3 (caspase 3)
- CCDC88A (coiled-coil and HOOK domain protein 88A)
- CDV3 (CDV3 homolog)
- CES1P1 (carboxylesterase 1 pseudogene 1)
- CHD3 (chromodomain helicase DNA binding protein 3)
- COA1 (cytochrome c oxidase assembly factor 1)
- CROCC (ciliary rootlet coiled-coil, rootletin)
- CSPG5 (chondroitin sulfate proteoglycan 5)
- CTNND1 (catenin delta 1)
- CXCR1 (C-X-C motif chemokine receptor 1)
- CYP1A1 (cytochrome P450 family 1 subfamily A member 1)
- DEGS1 (delta 4-desaturase, sphingolipid 1)
- DFFA (DNA fragmentation factor subunit alpha)
- DMAC2L (distal membrane arm assembly component 2 like)
- DNAJC4 (DnaJ heat shock protein family (Hsp40) member C4)
- DSP (desmoplakin)
- ELK4 (ETS transcription factor ELK4)
- ESS2 (ess-2 spliceosome associated protein)
- EXT1 (exostosin glycosyltransferase 1)
- FBXO11 (F-box protein 11)
- GPR137 (G protein-coupled receptor 137)
- GPR161 (G protein-coupled receptor 161)
- GRB10 (growth factor receptor bound protein 10)
- GRIN1 (glutamate ionotropic receptor NMDA type subunit 1)
- HILPDA (hypoxia inducible lipid droplet associated)
- HRC (histidine rich calcium binding protein)
- ILRUN (inflammation and lipid regulator with UBA-like and NBR1-like domains)
- JMJD6 (jumonji domain containing 6, arginine demethylase and lysine hydroxylase)
- KARS1 (lysyl-tRNA synthetase 1)
- KDELR2 (KDEL endoplasmic reticulum protein retention receptor 2)
- KLF9 (KLF transcription factor 9)
- LINC01565 (long independently transcribed non-coding RNA 1565)
- LYRM1 (LYR motif containing 1)
- METRN (meteorin, glial cell differentiation regulator)
- MYL9 (myosin light chain 9)
- NAV2 (neuron navigator 2)
- NOSIP (nitric oxide synthase interacting protein)
- NUP210 (nucleoporin 210)
- NUP93 (nucleoporin 93)
- OPLAH (5-oxoprolinase, ATP-hydrolysing)
- PLCB3 (phospholipase C beta 3)
- PMM2 (phosphomannomutase 2)
- PODNL1 (podocan like 1)
- PTPRK (protein tyrosine phosphatase receptor type K)
- RBM48 (RNA binding motif protein 48)
- RFX5 (regulatory factor X5)
- SGF29 (SAGA complex associated factor 29)
- SHB (SH2 domain containing adaptor protein B)
- SMNDC1 (survival motor neuron domain containing 1)
- SPTAN1 (spectrin alpha, non-erythrocytic 1)
- TUBB6 (tubulin beta 6 class V)
- VPS72 (vacuolar protein sorting 72 homolog)

Gene list: CPC013 VCAP 6H-s1085-10.0
